Set: LJP007 MCF7 24H-OTSSP167-3.33
Species: Homo sapiens
Database: Enrichr library LINCS L1000 Chem Pert
Set type: genes differentially expressed after treatment with a drug or compound
Resource: https://clue.io/

Up-regulated or higher (130):
LAMP3, MEIS2, EXPH5, GALNT12, VLDLR, NR4A2, PAK6, KLF9, AQP3, MN1, GBP1, MSX1, NRGN, CDS1, EPCAM, AK4, CDH6, MEF2C, AMFR, SLC35F2, MAOA, MGLL, PTGS1, G0S2, DEGS1,
CCND2, XAF1, HCAR3, SORBS2, SERPING1, UCHL1, MEIS1, ECM1, GPNMB, PLA2G2A, PHACTR2, ASAP2, TGFA, CPM, ISYNA1, PRKAR2B, C1QTNF3, OPHN1, FAM149A, BBLN, ALDH5A1, MAP4K4, DACH1, NUCB1, HOXA10,
STC1, HSD17B6, PNMA2, NR1H2, KCNAB1, THSD7A, FHL1, GPX1, CAV1, TFPI2, TNFSF10, SRPRA, PLPP1, SYBU, LHX2, CRISP3, IL1R1, NR3C1, FN1, SALL1, DPP4, ITPRID2, IFITM1, RGS4, ASRGL1,
TMEM158, ADH1B, MBP, BCHE, NR2F1, LOX, PECAM1, ATP2B1, CXADR, ADD3, CHRDL1, RBP1, SPON1, NCOA1, PDE8B, ADIPOQ, FOLH1, PRKACB, AKR1B1, F2RL1, RSAD2, IGF2BP3, CAMK2N1, PCDH7, HERC5,
MFAP3L, SCD5, TCTN1, EREG, MT1E, CPD, HLA-DQA1, WSB1, GUCY1B1, SLC4A4, PDLIM5, HOMER1, NIBAN1, KRT18, ID4, EGFR, SAT1, UBE2E3, MXI1, ENPEP, SPARCL1, EPHX1, CYBA, ANXA1, SEL1L3,
DHRS3, HOMER2, ASPN, IFITM2, PAX6

Down-regulated or lower (78):
ABCF3, ARMCX6, AURKA, BAG3, BAMBI, BCL2A1, BPHL, BZW2, CACYBP, CALML3, CD24, CDC20, CEP15, CHPT1, CRYBG1, CSTA, CSTF1, DCK, DDX39A, DNAJB1, ELAVL1, ENPP2, FOXJ3, G3BP1, GATA3,
HEATR1, HSPA6, HSPA8, IGFBP4, IVNS1ABP, KRT14, KRT15, KRT17, KRT19, KRT6B, KYNU, LTF, MIA, MMP12, MREG, NOL11, NUP62, NUP85, PCNA, PDLIM1, PFDN4, PFKP, PMP22, PNP, POLE2,
POLG2, POP4, PSMG1, PTGDS, RAE1, S100A8, S100A9, SDC4, SERPINB5, SFN, SLC5A3, SNRPB2, SPINK1, TBL1XR1, TCN1, TFAP2C, TFF1, TIMM9, TMEM176B, TMEM97, TSKU, TUBA4A, TUBB2B, TXLNA, UBE2C,
UCK2, VGLL4, XBP1
